# BRD-A11095214_-666_PC3_24.0_h_10.0_um

Organism: Homo sapiens
Source: Harmonizome dataset LINCS L1000 CMAP Signatures of Differentially Expressed Genes for Small Molecules
Set type: small molecule perturbation
Association: gene-small molecule associations by differential expression of gene following small molecule perturbation
Measurement: gene expression by L1000 assay

Increased expression (23):
- 1060P11.3
- ACTN1 (actinin alpha 1)
- ALDH1A1 (aldehyde dehydrogenase 1 family member A1)
- ASNS (asparagine synthetase (glutamine-hydrolyzing))
- ASS1 (argininosuccinate synthase 1)
- CA2 (carbonic anhydrase 2)
- CCL4 (C-C motif chemokine ligand 4)
- CYP1B1 (cytochrome P450 family 1 subfamily B member 1)
- DEPTOR (DEP domain containing MTOR interacting protein)
- DMXL2 (Dmx like 2)
- ESR1 (estrogen receptor 1)
- HMOX1 (heme oxygenase 1)
- IRS2 (insulin receptor substrate 2)
- MAGEA3 (MAGE family member A3)
- NUPR1 (nuclear protein 1, transcriptional regulator)
- PHGDH (phosphoglycerate dehydrogenase)
- PSAT1 (phosphoserine aminotransferase 1)
- SGK1 (serum/glucocorticoid regulated kinase 1)
- TBC1D4 (TBC1 domain family member 4)
- TGM2 (transglutaminase 2)
- TPD52L1 (TPD52 like 1)
- TRIB3 (tribbles pseudokinase 3)
- WT1 (WT1 transcription factor)

Decreased expression (26):
- ACKR3 (atypical chemokine receptor 3)
- BNIP3 (BCL2 interacting protein 3)
- BNIP3L (BCL2 interacting protein 3 like)
- CA9 (carbonic anhydrase 9)
- CADM1 (cell adhesion molecule 1)
- CD24 (CD24 molecule)
- COL9A3 (collagen type IX alpha 3 chain)
- CPE (carboxypeptidase E)
- CREB1 (cAMP responsive element binding protein 1)
- DHRS2 (dehydrogenase/reductase 2)
- DKK3 (dickkopf Wnt signaling pathway inhibitor 3)
- FABP5 (fatty acid binding protein 5)
- FEZ1 (fasciculation and elongation protein zeta 1)
- GATM (glycine amidinotransferase)
- GPM6B (glycoprotein M6B)
- IL17RB (interleukin 17 receptor B)
- KRT6B (keratin 6B)
- NREP (neuronal regeneration related protein)
- PEG10 (paternally expressed 10)
- PGK1 (phosphoglycerate kinase 1)
- PLP1 (proteolipid protein 1)
- SELENOW (selenoprotein W)
- SPINK1 (serine peptidase inhibitor Kazal type 1)
- TENT5A (terminal nucleotidyltransferase 5A)
- TUBB2A (tubulin beta 2A class IIa)
- ZIC1 (Zic family zinc finger 1)
